Organism: Homo sapiens
Source: Harmonizome dataset CM4AI KOLF21J CRISPRi Gene Perturbation Atlas
Set type: gene perturbation
Association: gene-gene perturbation associations by differential expression of gene A following perturbation of gene B
Measurement: gene expression by RNA-seq

Increased expression (234):
CD6, CEP295NL, SIGLEC5, ASB12, GPR26, GPR20, GPR22, SFTPB, GNAT3, C1orf146, SULT1A4, SULT1A2, OLIG3, INHBB, SPINK4, TMEM176A, CAMP, MAGEA6, FOXA2, SOX18, GJB5, LRRC56, C9orf152, TMEM71, FAM9C,
FAM9B, KRTAP5-2, ERAP2, MEIG1, PITX2, TMEM52B, IRX4, ICAM5, CDRT15, SP6, AIRE, UBA7, CLEC5A, OC90, ADAT3, TMEM121, ATOH7, AVP, BMP5, GALR3, NLRP12, GPR6, CIMIP2B, GK3, MYOCOS,
PHF24, ERVW-1, PLG, GBP6, CLEC10A, OPRM1, LTB4R2, BNIP5, H3C15, CFAP299, CIMIP2C, EXOC1L, MAP3K4-AS1, SPMIP8, C20orf204, SHISAL2A, MINDY4B, LY6L, CPHXL, CLDN16, TMPRSS7, TLR4, HAPLN2, C3orf80, CCDC17,
LOC124901449, OAS1, SPDYE6, CYP26C1, SLC22A10, TFEC, RNF113B, LYLDT1, FOXC1, CMKLR1, CLEC6A, LTK, PXDC1, SAMD11, SAA2, CSN2, MYOT, NRN1, PCDHGB5, GOLGA8K, PRM3, LAIR1, FAM177B, MEFV, TRIM55,
POU2AF1, BAHCC1, KCNN4, KLHL41, SMIM23, GCOM1, RIIAD1, ITGBL1, GFI1B, KRTAP19-1, OR56A4, EDN2, BTNL3, HHLA2, CTAGE9, CYP26B1, MARCO, PTHLH, B4GALNT1, VAV1, NOBOX, RGS4, KLHDC1, CFAP126, ROS1,
INSL6, FGB, LY96, OCM, CNGB3, PLA2G5, PDZRN4, KLK11, KLK12, FAM135B, GBX2, CHRNA1, SLCO2B1, SPTA1, APOD, HLA-G, RHAG, CALML6, IER5L, APOL3, CYP2C19, MC5R, MMP3, LPAR5, PLGLB2,
ATP6V0D2, GPR50, A1CF, CLNK, PF4V1, MBOAT4, STAB1, GREM1, TMEM132E, OR52N4, MYOZ2, SCN7A, CSMD3, DGUOK, RHBDF1, SMG6, CRYGB, MEX3D, ST8SIA3, PFDN5, SLC7A2, ARPC5, SPEG, ADRA2B, PROB1,
GPR137C, SSX2IP, SCRT2, NGEF, ST8SIA4, RPA4, TOMM20, DAGLA, PHB2, IFI27L1, MTHFS, CLTB, COQ10A, JMJD8, INTS1, SRSF5, C19orf53, C9orf43, MROH8, SERP2, TMEM80, GSDMA, SCAF4, HSD17B13, SIM1,
RTN4IP1, CLDN10, FAM169A, WASHC1, GPT2, RBM8A, ZNF775, USP18, NFATC2, MOCS3, SLCO6A1, NDUFC2, CCDC150, ASCC1, FZD8, SEC31A, NDUFB1, RNF125, SH3BP5, CCDC110, POLR3H, PTGES3L, ATOX1, HSCB, ATRN,
TRDN, RUNX2, IPPK, SLC4A1AP, MYOF, ANAPC11, SLC25A15, FRMPD4, ASPH

Decreased expression (96):
CRIP2, TAMALIN, GLRA1, KCNH1, ZMYND10, LRRC32, BMX, SHBG, GAL3ST2, IL17C, PRSS50, CARD9, ABCA10, GH1, CLPSL1, MAGED4, GYS2, POU5F2, MR1, PLPP4, GJA9, PCDHA7, IL1A, TBXA2R, IFIT2,
GJA4, CLEC4A, APOB, CD5, S100A2, CRTAC1, FSTL4, SUN2, RELB, TBC1D15, TENM1, TCTN1, HRH3, CPN1, PRKAG1, GPX7, VPS28, RPS6KB2, ZNF611, ZNF69, GNB5, MED13L, CYP46A1, GDF15, FAM89A,
LRRC4, ADORA1, FSD2, MYRF, B3GNT9, PGLYRP1, TICAM1, PLAC8, SNX31, USP47, CISD1, SNAP25, PCDH20, SHANK1, RBP2, MYZAP, IFI27, IDUA, PIWIL2, IDH3B, SLC25A19, LAMTOR1, GINM1, TTC31, CDAN1,
MAP7D1, TNNI3K, PDE9A, SLC8A2, ULBP3, INHBE, POLR3E, NUDT14, IBTK, NFYB, FREM3, KCNMB3, DENND4C, DNAH11, PPP2R2A, WNK2, PAGR1, MAT1A, AGAP9, B3GALNT1, STK26

Gene set: CAD
carbamoyl-phosphate synthetase 2, aspartate transcarbamylase, and dihydroorotase. The de novo synthesis of pyrimidine nucleotides is required for mammalian cells to proliferate. This gene encodes a trifunctional protein which is associated with the enzymatic activities of the first 3 enzymes in the 6-step pathway of pyrimidine biosynthesis: carbamoylphosphate synthetase (CPS II), aspartate transcarbamoylase, and dihydroorotase. This protein is regulated by the mitogen-activated protein kinase (MAPK) cascade, which indicates a direct link between activation of the MAPK cascade and de novo biosynthesis of pyrimidine nucleotides. Alternative splicing results in multiple transcript variants encoding different isoforms. [provided by RefSeq, Apr 2015] (NCBI Entrez Gene Database, 790)
